BRD-K53632480
Homo sapiens, Harmonizome dataset LINCS L1000 CMAP Chemical Perturbation Consensus Signatures

Set type: small molecule perturbation
Association: gene-small molecule associations by differential expression of gene following small molecule perturbation
Measurement: gene expression by L1000 assay

Increased expression (40):
- TOR1A (torsin family 1 member A)
- FYCO1 (FYVE and coiled-coil domain autophagy adaptor 1)
- FAM234B (family with sequence similarity 234 member B)
- PSORS1C2 (psoriasis susceptibility 1 candidate 2)
- GLT8D1 (glycosyltransferase 8 domain containing 1)
- PNKP (polynucleotide kinase 3'-phosphatase)
- TPPP3 (tubulin polymerization promoting protein family member 3)
- CDSN (corneodesmosin)
- EVI5 (ecotropic viral integration site 5)
- BAG5 (BAG cochaperone 5)
- MSH3 (mutS homolog 3)
- LCE2B (late cornified envelope 2B)
- SCAPER (S-phase cyclin A associated protein in the ER)
- DMD (dystrophin)
- BLTP1 (bridge-like lipid transfer protein family member 1)
- CXADR (CXADR cell adhesion molecule)
- PLSCR4 (phospholipid scramblase 4)
- EPHX1 (epoxide hydrolase 1)
- BICD2 (BICD cargo adaptor 2)
- SIRT5 (sirtuin 5)
- WWOX (WW domain containing oxidoreductase)
- ERG (ETS transcription factor ERG)
- PPFIBP1 (PPFIB scaffold protein 1)
- SPATA7 (spermatogenesis associated 7)
- IFT88 (intraflagellar transport 88)
- CENPBD2P (CENPB DNA-binding domains containing 2, pseudogene)
- HS3ST2 (heparan sulfate-glucosamine 3-sulfotransferase 2)
- NFE2L2 (NFE2 like bZIP transcription factor 2)
- RUBCNL (rubicon like autophagy enhancer)
- ZNF211 (zinc finger protein 211)
- DZANK1 (double zinc ribbon and ankyrin repeat domains 1)
- TCTA (T cell leukemia translocation altered)
- ZC2HC1C (zinc finger C2HC-type containing 1C)
- GSTA4 (glutathione S-transferase alpha 4)
- CCL27 (C-C motif chemokine ligand 27)
- RUVBL2 (RuvB like AAA ATPase 2)
- CROT (carnitine O-octanoyltransferase)
- MAF (MAF bZIP transcription factor)
- CDKN2B (cyclin dependent kinase inhibitor 2B)
- CEP162 (centrosomal protein 162)

Decreased expression (52):
- LRRC41 (leucine rich repeat containing 41)
- SRC (SRC proto-oncogene, non-receptor tyrosine kinase)
- MT1X (metallothionein 1X)
- MAGEC1 (MAGE family member C1)
- CALB1 (calbindin 1)
- DOK3 (docking protein 3)
- BFSP2 (beaded filament structural protein 2)
- SLC22A14 (solute carrier family 22 member 14)
- GVINP1 (GTPase, very large interferon inducible pseudogene 1)
- RECQL5 (RecQ like helicase 5)
- CALCR (calcitonin receptor)
- POU6F2 (POU class 6 homeobox 2)
- FFAR3 (free fatty acid receptor 3)
- TNFAIP2 (TNF alpha induced protein 2)
- DNMT1 (DNA methyltransferase 1)
- ZNF215 (zinc finger protein 215)
- DPEP1 (dipeptidase 1)
- NFATC4 (nuclear factor of activated T cells 4)
- H2AP (H2A.P histone)
- DKK1 (dickkopf Wnt signaling pathway inhibitor 1)
- ATP2B1 (ATPase plasma membrane Ca2+ transporting 1)
- NKX2-5 (NK2 homeobox 5)
- GJA5 (gap junction protein alpha 5)
- MOS (MOS proto-oncogene, serine/threonine kinase)
- NT5M (5',3'-nucleotidase, mitochondrial)
- KISS1 (KiSS-1 metastasis suppressor)
- UQCRH (ubiquinol-cytochrome c reductase hinge protein)
- PAX1 (paired box 1)
- SOHLH2 (spermatogenesis and oogenesis specific basic helix-loop-helix 2)
- FBXW10B (F-box and WD repeat domain containing 10B)
- CCL24 (C-C motif chemokine ligand 24)
- CCNL2 (cyclin L2)
- PF4 (platelet factor 4)
- MT1H (metallothionein 1H)
- DRD5 (dopamine receptor D5)
- MRPL4 (mitochondrial ribosomal protein L4)
- HOXB1 (homeobox B1)
- TSSK1B (testis specific serine kinase 1B)
- TREML2 (triggering receptor expressed on myeloid cells like 2)
- MAML3 (mastermind like transcriptional coactivator 3)
- KRT83 (keratin 83)
- PCDHGA9 (protocadherin gamma subfamily A, 9)
- CCL1 (C-C motif chemokine ligand 1)
- AMPD1 (adenosine monophosphate deaminase 1)
- PUS1 (pseudouridine synthase 1)
- CAST (calpastatin)
- SLC5A12 (solute carrier family 5 member 12)
- INHA (inhibin subunit alpha)
- CDC37 (cell division cycle 37, HSP90 cochaperone)
- TMPRSS11D (transmembrane serine protease 11D)
- ZNF44 (zinc finger protein 44)
- UPK2 (uroplakin 2)
